Events Anti-Egfr Triggered Eruption GSE119376 3
Mus musculus, Enrichr library RNAseq Automatic GEO Signatures Mouse

Study: GSE119376
Set type: genes differentially expressed between conditions of a GEO RNA-seq study

Up-regulated or higher (250):
Dmrt2, Serpinb6a, Pi16, Mbp, Acmsd, Nbdy, Reck, Igfbp6, Vit, Il20ra, Dhrs11, Nfia, Ccng1, Hcar1, Gpc6, Myl6b, Mdfic2, 5730596B20Rik, Gm5828, Gm10110, Fgf9, Trim43c, Akap19, Aspa, Sfrp4,
Btnl7-ps, Sphkap, Abca3, Zfp652, Ky, Gapdh-ps14, Prkag2, Elovl1, Clvs1, Gm3375, Gm14308, Dusp23, Fahd1, Mpz, RP23-325D10.3, Lce1a2, Sarm1, Adarb1, Akr1c14, Rpl34-ps1, Asb10, Fam221b, Tpbgl, Ufsp1, Gria2,
Dpt, Zfp82, A930018M24Rik, Art1, Gm3755, Luzp2, Apol6, Mettl21e, D130007C19Rik, Kplce, Scn1b, Art5, Dkkl1, Pdgfd, Bche, Rcan2, Atg10, Ebf3, Dab2ip, Hoxa5, Gm9521, Ankrd55, Dpp4, Gm42785, Rora,
Trpm3, Zfp169, Adamtsl4, Gm13233, Ffar2, Hspa12a, Efhd1, Gm9625, Map3k1, Ube2b, Atpsckmt, Vamp5, Ucp3, Ppargc1a, Gm7816, Fam25a, Ramp2, Gm8730, Zkscan4, Igip, Mup10, Loricrin, Kcnip2, Fgf18, Nlgn1,
Mapt, Kif21a, Gm12416, Gm10401, Xpnpep2, Glrb, Orm2, Kif1b, Map1b, Aloxe3, Mylk4, Lce1c, Hs3st5, Gm9670, Tmem52, Chrdl1, Adad2, Gm15304, Vldlr, Calml4, Col5a3, Lhpp, Ell3, Stau2, Plagl1,
Scara5, Drp2, Dach2, Eif4a2, Srgap2, Wfdc21, Prxl2b, Gm37515, Zbtb20, Slc16a9, Krtap3-2, Lce1l, Caps2, Tnnt2, Trim7, Sln, Rps8-ps4, Clrn1, Papolb, Gpat2, Cyp2j6, 3830408C21Rik, Duxbl1, Adprhl1, Gm10108,
Slc7a13, Smpd3, Etfb, Mfap3l, Dusp15, Actc1, Hoxc8, Lrrc4b, Aqp7, Ppm1l, Sim1, Gm8199, Acvr1c, Adh6a, Bmp2, Sfrp2, Fndc8, Lrriq3, Prkn, Rnf227, Gm13785, Sucnr1, Sh2d4b, Prx, Adgrg6,
Ypel2, 1700020L24Rik, Tmc5, Agpat4, Gm43302, Camkv, Asb4, Lpar4, Elmod1, Npb, Igsf1, Zfp329, Nat8l, Sncg, Mustn1, Tmem100, Fign, Enpp4, Gm3362, Snai3, Ikzf2, 1600029O15Rik, Tnni3k, 4930512M02Rik, Aldh1a1,
Tigd4, Kcnj2, Nrk, Sema3c, Plekhb1, Rhox4d, Ptgds, Fut8, Ca14, Hcn1, Pbld2, Dusp29, H4c9, Cck, Kcnj10, Esr2, Pcdh20, Clec2g, Grk1, Hacd1, Trpc2, Wnt3a, Lsmem1, Ugt3a2, Wnt2,
GM10038, Ccnb1ip1, Gm3470, Gramd1c, Gap43, Klhl38, Rslcan18, Gm7224, Zfp773, Ddn, Ube2d1, Fzd9, Mag, Perm1, Gm9742, Gabrr2, Gm12346, Or52a24, Amy1, Prkg1, Zfp600, Limch1, Opcml, Ms4a1, Grm2

Down-regulated or lower (250):
2310034G01Rik, A530064D06RIK, AC168977.1, Actg2, Actn4, Adamts7, Adamts8, Adgrg1, Adgrg3, Adgrg7, Agrp, Aldh3b2, Alx1, Amy2a5, Ang, Ankrd13a, Ankrd66, Anxa11, Ap2m1-ps, Atp1a1, Atp6-ps, C1galt1c1, C1qtnf7, Calr, Camkk2,
Carmil1, Casp6, Ccdc33, Cd33, Cdh3, Cep85, Chd9, Chrna2, Chrna5, Clint1, Cmah, CR974586.6, Daxx, Ddit4, Ddx19a, Def8, Dgki, Dhx38, Eif1ad, Eif3c, Eif4a-ps4, Eipr1, Emilin1, Eno1, Enoph1,
Ephb1, Ephb2, Ercc3, Etv4, F2r, Faf2, Fam169b, Fbl-ps2, Fbxo34, Fbxo44, Flna, Fmnl3, Fntb, Fth-ps2, Garem1, Gclc, Gclm, Gipc1, Gja1, Gjb2, Gjb6, Glod4, Gm10045, Gm10052, Gm10171,
Gm10193, Gm10548, GM10719, Gm11110, Gm11478, Gm11539, Gm11847, Gm12080, Gm12174, Gm12551, Gm13301, Gm13772, Gm14584, Gm14681, Gm15429, Gm17081, Gm2026, Gm20422, Gm20431, Gm20547, Gm21985, Gm26920, Gm3055, Gm37240, Gm3883,
Gm4202, Gm43442, Gm4654, Gm5784, Gm6166, Gm6430, Gm8276, Gm9285, Gm9522, Gne, Golga5, Gpc4, Gpr161, Gpr85, Greb1, Grid1, H2ac13, H2ac8, Hmga1, Idi1-ps1, Il11ra2, Irgc, Irx1, Irx4, Kcnab2,
Kcnk6, Kcnq1, Klf13, Knop1, Kpna2-ps, Krt26, Krt7, Krt72, Krt83, Krtap15-1, Krtap16-3, Krtap19-3, Krtap19-5, Krtap19-9b, Krtap4-7, Krtap6-1, Krtap7-1, Krtap9-21, Ksr2, Lingo1, Lipo2, Lpin2, Lrp12, Lrrc46, Mark1,
Mars1, Lpcat4, Med15, Megf6, Mfsd6l, Mmrn1, Mucl1, Myh9, Myl12a, Myo1b, Napsa, Nck2, Nedd9, Nherf1, Noct, Nosip, Padi1, Pagr1b, Pald1, Pam16l, Pawr, Pbp2, Ggt1, Pgm1, Pianp,
Pira2, Pld1, Plekha7, Plk2, Pnp, Ppp1ca, Ppp1ccb, Ppp1r2-ps4, Ppp1r3b, Prag1, Prep, Prnd, Psma7, Psmb5, Psmc2, Psmc4, Psmd2, Psmd3, Rad23b, Rars1, Ret, Rexo1, Rpl34, Rps11-ps5, Rps12,
Rps2-ps13, Rps6ka1, Sack1h, Scn11a, Sec23b, Septin9, Serpina9, Sgip1, Shkbp1, Slc15a2, Slc19a3, Slc22a23, Slc23a4, Slc25a13, Slc25a5, Slc38a6, Slc6a16, Slc9a4, Slco4c1, Slit3, Snx16, Specc1, St14, Steap4, Stk3,
Styx, Tbcd, Tbrg1, Tent2-ps1, Thsd7a, Tjp1, Tle6, Tlr12, Tmem98, Tpcn2, Tuba1c, Uba1, Ube3c, Upk1b, Usp43, Vdr, Vmn2r84, Vps8, Vsig8, Wdr1, Xxylt1, Zdhhc13, Zfp125, Zfp658, Zxda
